Organism: Homo sapiens
Source: Enrichr library LINCS L1000 Chem Pert Consensus Sigs
Set type: genes differentially expressed after treatment with a drug or compound
Resource: https://maayanlab.cloud/sigcom-lincs/#/Download

Up-regulated or higher (248):
CLIC4, OLA1, COL9A3, NPAS2, CLU, KCNJ15, CALD1, PRTN3, PMEPA1, GPC4, LYZ, RNASET2, CORO1A, LPIN1, CDC42EP4, EEIG1, UPP1, HBB, CHGB, SOX9, MB, SST, RPA3, BASP1, KRT7,
SLCO4A1, OBSL1, GALNT3, DNAJC12, TPBG, AIF1, AURKB, LGALS4, SYNM, PBX1, AOC1, RET, TOX3, CLTB, CSF1R, EML4, MMP3, ADRA2A, SPINK4, FERMT1, OTULINL, ANXA1, CEACAM8, DPYSL3, SUPV3L1,
GMDS, FLNA, FAM174B, ZNF587, TNNT1, LGALS3BP, TXNDC9, ADAM28, ANK2, DES, TBX3, COX5B, DEFA6, NEBL, KRT8, DST, QPCT, ZCCHC24, HSD17B7, SELENOP, NPY1R, PITX1, HMGB3, GTF2I, PELI2,
STMN2, NFKBIA, CPE, PLA2G2A, CEBPB, PPIF, CPS1, DHCR7, RRP8, RNF167, FGF13, OLFM4, CSTA, KRT20, TFF3, TFF1, KBTBD11, GCH1, STX1A, FCN1, DLK1, SCYL2, RNASE2, SEMA4C, GAREM1,
CLC, THBD, F3, GABRE, BEX3, ZNF532, SORL1, TENT4A, ID1, CXCL12, CDC25B, HMGCS1, SERPINB5, ETS2, CPD, AKR1C3, KRT18, CLEC2B, SNX7, SPINK1, MS4A3, TUBA4A, GPI, GSN, MCL1,
BPI, CEACAM1, PGBD5, TRPS1, ITGB4, MKNK2, STXBP2, CXCL14, S100A14, S100P, BCAS1, CHGA, NIT1, COX7B, C3AR1, G0S2, TCN1, LDB3, CXCL9, MYCN, NAT1, ZNF544, CALCA, DEFA5, EEF1A2,
COL17A1, SLC38A1, S100A2, TSPAN8, TCIM, PCSK1, MMP1, ASCL1, PCSK6, ZNF134, MARCKS, HP, PLN, EIF4G1, PRR4, LAMB3, LAMA3, FGL2, LGR4, PLAU, LMO3, THBS4, MPO, BCL6, SLPI,
L1CAM, SPRY2, TRIM29, TGFBI, IL1R1, GPM6B, P2RY13, ICA1, OLFM1, TMPRSS4, ZNF586, ANXA3, TSPAN1, ATP2A3, ACKR3, NFIB, GSTM3, REG3A, MAP7, SYNDIG1, TMEM176B, CEACAM6, SLC12A2, AQP1, ESRP1,
FABP1, AMIGO2, CEACAM5, CST1, TGFBR2, NR2F6, ZNF304, TXNIP, ELANE, FXYD3, DEFA4, LPCAT1, PRDX2, MAFB, PTGDS, CDCA4, HSD17B2, CFD, CPA3, TLR4, AOPEP, FABP4, KIF1A, CCL19, PSAT1,
F5, FBXO11, MAB21L2, CALB1, CCL21, ACTB, EPHA3, RNASE3, AHNAK2, ADIRF, KLF5, RTN2, CALCRL, MFAP4, ITGA6, ADAMDEC1, FOSL1, PTCH1, AKR1B10, IL18, MMP2, IST1, MRPS30

Down-regulated or lower (247):
ABCC4, ABCD4, ABCG1, ACP5, ADD3, ADGRL4, AFP, AGA, AHSG, AKAP12, AKAP9, ALB, ALDH1A2, ALDH5A1, APOA2, APOBEC3B, APOBEC3G, APOC1, ARHGEF6, ARMCX3, ATF3, ATP11B, ATP13A3, ATP1B3, ATP6V1D,
BATF3, BCL2L1, BDKRB1, BLVRB, BMP2K, BTN2A2, CAPN2, CCL20, CD200, CD300A, CD38, CD52, CD69, CD84, CD9, CDC20, CDK8, CELF2, CHST11, CHUK, CLCN3, CLDN8, CLDND1, CLEC11A, CLIP2,
CNN3, COBL, COCH, CPM, CRIM1, CSRP2, CTR9, CTSB, CTSO, CYBC1, DDX10, DLC1, DMXL1, DNAJB14, DNTT, DRC9, EFEMP1, EIF2D, ELOVL5, EMC3, EMP3, EMX2, ENO2, ERAP2, ESM1,
EYA2, F2R, F2RL1, FAM107A, FAM171A1, FEZ1, FMO2, FSD1, FUCA1, GADD45A, GALNT1, GBE1, GDF15, GGH, GLA, GLDC, GLIPR1, GLS, GMPR, GNAQ, GNPTAB, GRK3, GSAP, GSDME, HBZ,
HEXB, HIPK1, HLA-DQA1, HMGB2, HPF1, HPS4, HPS5, ICAM2, ICAM4, IFT57, IKZF1, IL10RB, IL27RA, IL2RG, ITFG1, KAZN, KIF5B, KIFAP3, KRAS, LDHB, LEF1, LEPR, LYN, MAGEA1, MAGEA12,
MAGEA3, MAGEA6, MAGEB2, MAGEH1, MAPKBP1, MBOAT7, MCOLN1, MDK, MED24, MEIS2, MFHAS1, MICB, MLF1, MORC4, MPP1, MREG, MSLN, MSX1, MUC4, MYB, MYBL1, MYH10, MZB1, NAA15, NEDD9,
NEK7, NFE2, NID2, NLRP2, NMT2, NMU, NOTCH2, NOTCH3, NPC2, NPR2, NT5E, NUDT11, OAT, ODR4, OPN3, P3H2, PAK1IP1, PALMD, PCNX4, PDGFC, PDP1, PEG10, PHTF2, PIKFYVE, PLA2G15,
PLCB1, PLD3, PLEKHB2, PLK2, PMM1, POSTN, PPP1R15A, PPP2CB, PPP2R5E, PPP3CB, PRAME, PRKAR2B, PTN, RAPGEF2, RASGRP1, RBM3, RCAN1, RGCC, RGS1, RGS4, RIN3, RYR1, SERINC5, SERPINB9, SFRP1,
SGMS1, SH3BGRL, SLC27A3, SLC35E3, SLC47A1, SLC4A4, SMAGP, SMURF2, SMYD3, SNX10, SORBS2, SPINK2, SRP54, SSX1, STAG2, STAM, STC2, STX12, STXBP3, SUSD4, SYCP2, SYNE1, TAPBPL, TCF4, TDRD7,
TEX30, TJP1, TMSB15A, TNFSF4, TOP1, TPST2, TRPV2, TSNAX, TSPAN7, TTC17, UBE2L6, UCHL1, VPS41, VTCN1, WBP1L, WIF1, WIPF2, YES1, YPEL1, ZMAT3, ZNF185, ZNF274

Set: Methyl-Testosterone
